BF-95-KA82_0.1uM
Homo sapiens, Harmonizome dataset NIBR DRUG-seq U2OS MoA Box Gene Expression Profiles

Dose=0.1uM, SOAT-1 inhibitor (Novartis)

Set type: drug perturbation
Association: gene-drug perturbation associations by differential expression of gene following drug perturbation
Measurement: gene expression by RNA-seq

Increased expression (1):
- RRM2 (ribonucleotide reductase regulatory subunit M2)

Decreased expression (1):
RPS11
